Gene set: CPC013 VCAP 6H-st4028268-10.0
Species: Homo sapiens
Database: Enrichr library LINCS L1000 Chem Pert
Set type: genes differentially expressed after treatment with a drug or compound
Resource: https://clue.io/

Up-regulated or higher (16):
- CDK13 (cyclin dependent kinase 13)
- RETREG2 (reticulophagy regulator family member 2)
- CHRNA2 (cholinergic receptor nicotinic alpha 2 subunit)
- APOC4 (apolipoprotein C4)
- FAM120A (family with sequence similarity 120 member A)
- SYNE2 (spectrin repeat containing nuclear envelope protein 2)
- ASGR2 (asialoglycoprotein receptor 2)
- LOXL1 (lysyl oxidase like 1)
- H2BC21 (H2B clustered histone 21)
- AMZ2 (archaelysin family metallopeptidase 2)
- GTF2E2 (general transcription factor IIE subunit 2)
- AMT (aminomethyltransferase)
- CEP83 (centrosomal protein 83)
- COPS7A (COP9 signalosome subunit 7A)
- DYNC1LI2 (dynein cytoplasmic 1 light intermediate chain 2)
- RAB27A (RAB27A, member RAS oncogene family)

Down-regulated or lower (39):
SLC19A4P, SMC3, IFNA14, COCH, CASP1, XK, NOX4, P2RY14, BBIP1, NOX1, MAP4K1, CALU, BIRC3, CCKAR, IDH2, KDM4A, BNIP3, RTN3, IFNW1, L1CAM, DTX2, KIAA0509, IFNGR1, NPAS2, PDE4DIP,
BTD, KDM4B, CACNA1I, KCNA6, NPFFR1, PRDM5, KCNJ12, VEGFA, IBTK, FASTKD5, PPFIBP2, HUNK, KLHL9, PTPN21
